# CPC015 MCF7 24H-bibx 1382 dihydrochloride-10.0

Organism: Homo sapiens
Source: Enrichr library LINCS L1000 Chem Pert
Set type: genes differentially expressed after treatment with a drug or compound
Resource: https://clue.io/

Up-regulated or higher (24):
- ADH5 (alcohol dehydrogenase 5 (class III), chi polypeptide)
- AJAP1 (adherens junctions associated protein 1)
- AMACR (alpha-methylacyl-CoA racemase)
- APOE (apolipoprotein E)
- ATP2B1 (ATPase plasma membrane Ca2+ transporting 1)
- BATF (basic leucine zipper ATF-like transcription factor)
- BET1 (Bet1 golgi vesicular membrane trafficking protein)
- BHLHE40 (basic helix-loop-helix family member e40)
- CA12 (carbonic anhydrase 12)
- CBFA2T2 (CBFA2/RUNX1 partner transcriptional co-repressor 2)
- CDC20 (cell division cycle 20)
- CDC42 (cell division cycle 42)
- CLASP2 (cytoplasmic linker associated protein 2)
- CLCN7 (Cl-/H+ antiporter 7)
- CLEC4A (C-type lectin domain family 4 member A)
- DCPH1 (damage control phosphatase 1)
- DSG2 (desmoglein 2)
- EP400 (E1A binding protein p400)
- ETV2 (ETS variant transcription factor 2)
- GNL3L (G protein nucleolar 3 like)
- HTR5A (5-hydroxytryptamine receptor 5A)
- LHCGR (luteinizing hormone/choriogonadotropin receptor)
- NAXD (NAD(P)HX dehydratase)
- PDLIM2 (PDZ and LIM domain 2)

Down-regulated or lower (22):
- ANKRD12 (ankyrin repeat domain 12)
- ATP2A3 (ATPase sarcoplasmic/endoplasmic reticulum Ca2+ transporting 3)
- BTD (biotinidase)
- CD81 (CD81 molecule)
- CEP97 (centrosomal protein 97)
- CRELD1 (CRELD disulfide isomerase 1)
- DMWD (DM1 locus, WD repeat containing)
- EP300 (EP300 lysine acetyltransferase)
- ETF1 (eukaryotic translation termination factor 1)
- FAM215A (family with sequence similarity 215 member A)
- FNDC3A (fibronectin type III domain containing 3A)
- KCTD12 (potassium channel tetramerization domain containing 12)
- NRG1 (neuregulin 1)
- NUSAP1 (nucleolar and spindle associated protein 1)
- PDE4DIP (phosphodiesterase 4D interacting protein)
- PYGL (glycogen phosphorylase L)
- RALA (RAS like proto-oncogene A)
- SMG7-AS1 (SMG7 antisense RNA 1)
- TFDP1 (transcription factor Dp-1)
- UBE3C (ubiquitin protein ligase E3C)
- WNT6 (Wnt family member 6)
- ZNF451 (zinc finger protein 451)
